diethylstilbestrol-4369
Homo sapiens, Harmonizome dataset CMAP Signatures of Differentially Expressed Genes for Small Molecules

Set type: small molecule perturbation
Association: gene-small molecule associations by differential expression of gene following small molecule perturbation
Measurement: gene expression by microarray

Increased expression (99):
- MUC5B (mucin 5B, oligomeric mucus/gel-forming)
- USP2 (ubiquitin specific peptidase 2)
- NPY6RP (neuropeptide Y receptor Y6, pseudogene)
- MRPL41 (mitochondrial ribosomal protein L41)
- JUN (Jun proto-oncogene, AP-1 transcription factor subunit)
- IL18BP (interleukin 18 binding protein)
- HBEGF (heparin binding EGF like growth factor)
- EGR1 (early growth response 1)
- SGK1 (serum/glucocorticoid regulated kinase 1)
- NR1H4 (nuclear receptor subfamily 1 group H member 4)
- MMP25 (matrix metallopeptidase 25)
- IL1R2 (interleukin 1 receptor type 2)
- ZNF235 (zinc finger protein 235)
- LGSN (lengsin, lens protein with glutamine synthetase domain)
- CALB1 (calbindin 1)
- COL21A1 (collagen type XXI alpha 1 chain)
- G6PC2 (glucose-6-phosphatase catalytic subunit 2)
- FRMD8 (FERM domain containing 8)
- ST3GAL4 (ST3 beta-galactoside alpha-2,3-sialyltransferase 4)
- SCNN1B (sodium channel epithelial 1 subunit beta)
- TAF1 (TATA-box binding protein associated factor 1)
- ZFP64 (ZFP64 zinc finger protein)
- MINDY2 (MINDY lysine 48 deubiquitinase 2)
- TLR2 (toll like receptor 2)
- OR2H2 (olfactory receptor family 2 subfamily H member 2)
- NPY2R (neuropeptide Y receptor Y2)
- CADM3 (cell adhesion molecule 3)
- RNASE4 (ribonuclease A family member 4)
- DHRS2 (dehydrogenase/reductase 2)
- NUP188 (nucleoporin 188)
- ART1 (ADP-ribosyltransferase 1)
- LDB3 (LIM domain binding 3)
- HSPA6 (heat shock protein family A (Hsp70) member 6)
- CAMK2B (calcium/calmodulin dependent protein kinase II beta)
- PLCD1 (phospholipase C delta 1)
- TENT5C (terminal nucleotidyltransferase 5C)
- MAFF (MAF bZIP transcription factor F)
- LMOD1 (leiomodin 1)
- CALCR (calcitonin receptor)
- IL1R1 (interleukin 1 receptor type 1)
- RAB6B (RAB6B, member RAS oncogene family)
- CASP4 (caspase 4)
- TNFAIP3 (TNF alpha induced protein 3)
- LAT2 (linker for activation of T cells family member 2)
- FOS (Fos proto-oncogene, AP-1 transcription factor subunit)
- KCNN2 (potassium calcium-activated channel subfamily N member 2)
- RELB (RELB proto-oncogene, NF-kB subunit)
- CXCR4 (C-X-C motif chemokine receptor 4)
- RGS2 (regulator of G protein signaling 2)
- PGR (progesterone receptor)
- SHOX2 (SHOX homeobox 2)
- PSG6 (pregnancy specific beta-1-glycoprotein 6)
- CEP112 (centrosomal protein 112)
- ZC3H13 (zinc finger CCCH-type containing 13)
- SLC43A3 (solute carrier family 43 member 3)
- CHAC1 (ChaC glutathione specific gamma-glutamylcyclotransferase 1)
- RFX2 (regulatory factor X2)
- GEM (GTP binding protein overexpressed in skeletal muscle)
- MORN1 (MORN repeat containing 1)
- ZNF358 (zinc finger protein 358)
- GUCY1A2 (guanylate cyclase 1 soluble subunit alpha 2)
- SERPINB9 (serpin family B member 9)
- SLCO2A1 (solute carrier organic anion transporter family member 2A1)
- NR4A2 (nuclear receptor subfamily 4 group A member 2)
- ANG (angiogenin)
- FOXL1 (forkhead box L1)
- CDK19 (cyclin dependent kinase 19)
- REEP2 (receptor accessory protein 2)
- BIRC3 (baculoviral IAP repeat containing 3)
- TDRD12 (tudor domain containing 12)
- ATF3 (activating transcription factor 3)
- ADM (adrenomedullin)
- DNAJC16 (DnaJ heat shock protein family (Hsp40) member C16)
- PDE4C (phosphodiesterase 4C)
- PDE3A (phosphodiesterase 3A)
- DRD1 (dopamine receptor D1)
- ANO1 (anoctamin 1)
- PCK1 (phosphoenolpyruvate carboxykinase 1)
- CCN2 (cellular communication network factor 2)
- CRISP2 (cysteine rich secretory protein 2)
- TNFRSF25 (TNF receptor superfamily member 25)
- USP53 (ubiquitin specific peptidase 53)
- ZNF280A (zinc finger protein 280A)
- CCR7 (C-C motif chemokine receptor 7)
- CYP26B1 (cytochrome P450 family 26 subfamily B member 1)
- PHLDA1 (pleckstrin homology like domain family A member 1)
- SLC12A4 (solute carrier family 12 member 4)
- FUT6 (fucosyltransferase 6)
- TNS1 (tensin 1)
- EGR3 (early growth response 3)
- NOS1AP (nitric oxide synthase 1 adaptor protein)
- CYP24A1 (cytochrome P450 family 24 subfamily A member 1)
- SLC7A11 (solute carrier family 7 member 11)
- ALOXE3 (arachidonate epidermal lipoxygenase 3)
- IGL (immunoglobulin lambda locus)
- SLC30A3 (solute carrier family 30 member 3)
- RGCC (regulator of cell cycle)
- VLDLR (very low density lipoprotein receptor)
- DPY19L2P2 (DPY19L2 pseudogene 2)

Decreased expression (98):
ANKZF1, STAG3, ARHGDIB, SLC8B1, GREB1L, CRY2, SOX12, CDH18, KLRG1, CYP26A1, C11orf21, ZNF639, S100A7, HCAR3, ZFHX4, POU3F2, PLEKHO2, TRIM68, DNAH17, PCDH17, UPK2, GAMT, GPR143, DTX2, TNFRSF14,
STON1, RPL10L, VIPR1, KCNS1, PRF1, FOXI1, CFHR4, GIT1, LOC157562, MAL, ZNF696, FBRS, REM1, RFXAP, HOXD11, ABCG1, NFKBIB, APLP1, ZC2HC1C, RAB40C, PAOX, LGALS9, CDK3, TNFRSF17, HIVEP3,
SERPINB5, FLJ11710, WDCP, BIRC7, R3HCC1L, UCN, OPLAH, SCN1B, LRP2, HAMP, HCN4, ATP2A1, DNMT3A, ISL1, PP14571, KIFC3, NT5DC3, PAX9, C10orf95, DOC2A, LOC390998, NNAT, MRPS18C, PAK6, DNASE1L2,
LRRTM2, FLJ22184, PDE6B, MFAP2, RAB3A, ZNF510, EFNA3, VPS9D1, ZIC3, LAX1, RPAP1, SLIT2, ZNF767P, CLSTN2, USB1, DAGLA, PLD3, NT5E, CUL9, RPA4, H2AC15, PITPNM1, PICK1
